Organism: Mus musculus
Source: Enrichr library RNAseq Automatic GEO Signatures Mouse
Set type: genes differentially expressed between conditions of a GEO RNA-seq study

Up-regulated or higher (250):
Abcb1b, Abcf1, Abcf2, Actg1, Adarb2, Adsl, Aen, Alg3, Alox5, Alyref, Atad3a, Atp10a, Atp5mc3, Atp5pf, Rad54l, Bcap29, Bop1, Brix1, Bzw2, Ca2, Cacybp, Cad, Calm1, Capn11, Ccdc124,
Ccdc184, Cct3, Cemip2, Cfl1, Cluh, Cpne2, Crabp2, Cse1l, Csf2, Csf2rb, Ctps1, Ctu2, Ddx39a, Ddx56, Dhodh, Dhx9, Dlat, Dna2, Dnajc11, Dnph1, Dus1l, Dut, Eef1e1, Eftud2, Eif1ad,
Eif2ak2, Eif2b3, Eif2s1, Eif3b, Eif5a, Ephx2, Erh, Erhrt-ps, Etf1, Exosc1, Exosc2, Faap24, Fabp5, Fanca, Fasl, Fastkd1, Fcer1a, Fkbp4, Gar1, Gart, Gata2, Gbp7, Gcat, Gm10053, Cycs, Gm15725,
Gm26992, Gm4459, Gm7666, Gm9761, Gps1, Gtse1, Gsr, Gzmb, Gzmc, Gzmd, Heatr3, Hmbs, Hmgn2, Hnrnpa2b1, Hnrnpa3, Hnrnpab, Hnrnpll, Hsp90aa1, Hspbp1, Hspd1, Htra2, Idh3a, Idi1, Ifi27, Ifitm1,
Ifitm3, Ifng, Il17a, Isyna1, Itga2b, Kti12, Lad1, Lap3, Lrpprc, Lsm2, Lyar, Mars2, Mcm2, Mdn1, Mettl16, Mgat5, Mrpl3, Mrpl36, Mrps5, Mrto4, mt-Cytb, mt-Nd1, mt-Nd2, mt-Nd4, mt-Nd4l,
mt-Nd5, Mtap, Mthfd1, Muc13, Mybbp1a, Myo19, Nabp1, Nasp, Nek6, Noc4l, Nol11, Nolc1, Nop16, Nudt5, Nup37, Nup93, Nutf2-ps1, Odc1, Orc1, Pa2g4, Parl, Pcbp1, Pelp1, Penk, Phgdh,
Pigk, Pitrm1, Pno1, Polr1a, Polr1e, Pop1, Ppa1, Ppbp, Ppid, Ppp1r14b, Ppp5c, Prdx1, Prelid3b, Prmt7, Prpf19, Prpf31, Prps1, Psmb3, Psmc1, Psmc3ip, Psmd1, Psmd6, Psme3, Pspc1, Ptges3,
Pum3, Pwp1, Rai14, Ran, Ranbp1, Rars1, Rcc1, Rcl1, Recql, Rexo2, Rpf2, Rrn3, Rrp15, Rrp9, Ruvbl1, Samm50, Sdf2l1, Serpina3g, Serpinb9, Set, Sf3a2, Sfpq, Sfxn1, Spp1, Shmt1,
Shmt2, Slc17a6, Slc25a32, Slc43a3, Slc7a3, Snrpa, Snrpa1, Snrpb, Sod2, Srm, Srsf7, Stip1, Stoml2, Tbl3, Tbrg4, Tex15, Tfdp1, Thbs1, Thop1, Timm50, Timp3, Tk1, Tomm40, Tph1, Trdc,
Trgc1, Trgc2, Trgc4, Trgv2, Trub2, Tuba1b, Txnrd1, Ublcp1, Ucp2, Uqcrc1, Usp39, Utp20, Utp4, Vac14, Wdhd1, Wdr12, Wdr18, Wdr43, Wdr46, Wdr75, Xaf1, Ybx3, Ywhab, Zc3h15

Down-regulated or lower (250):
Pgam1, Cxcr4, Acvrl1, Lag3, Mapk3, Plcxd1, Slc2a1, Slc16a3, Dnm1, Ube2h, Dtx3, Arhgef9, Ltbp3, Slc15a2, Gm2a, Stac2, Tnks, Egln3, Slamf7, Kif21b, Sdc4, Fzd7, Tmem63a, Entpd4, Npepps,
Ppp1r13l, Apold1, Lgals3, Acp5, Thra, Rara, Smpd1, Hexb, Tanc2, Rgs11, Pik3ap1, Irf6, Pgm2, Tnfrsf26, Ripor2, Jakmip1, Cdc14b, Hmgcl, Cyp2s1, Dntt, Dnaaf5, Serpinf1, H2-Eb1, Khnyn, Akap8l,
Tcf25, Mpp2, Fbxl20, Dapk2, Entpd4b, Hdac7, Hmg20a, Spidr, Acap1, Pcgf5, Agl, Gm9790, Zscan2, Map2k6, Pik3ip1, Ppard, Ezh1, Ndrg2, Tanc1, Ramp1, Tmem167b, Garin1a, Galnt6, Sh2b1, Wdr54,
Kremen2, Phf21a, P4ha2, Fam98c, Prelid2, Rasgrp1, Aplp1, Tgfbr3, Fam168a, Vsir, Appl2, Rhoh, Atr, Egln1, Pik3c2b, Rras, Bend5, Smyd3, Ndrg1, Eif4e3, Pglyrp1, Kit, Pold4, Slc2a3, Klhl6,
Mt2, Dpf1, Tgfb3, Rcn3, Gys1, Tmem59, Apbb1, Amz2, Psap, Hif3a, Klf7, Txnip, Ddit4, Dhx58, Il10ra, Sh3kbp1, Narf, Kdm3a, Fbxo32, Bnip3l, Scd2, Ahnak, Uty, Pttg1ip, Pim2,
Mxd1, Capn5, Fam114a1, Tpi1, Il6st, Mgarp, Malt1, Sema4f, Vldlr, Rps15a-ps8, Mxd4, H2az2, Fam162a, Lbh, Zfp652, Ankrd37, Nrn1, Sp140, Aldoc, Hilpda, Gapdh, Grina, Smox, Gimap6, Smg6,
Tbcel, Sash3, Smtnl2, Plcd1, Tmem71, Gipr, Rab6b, Arhgef25, Acvr1b, Fxyd5, Klc4, Pygl, Fyb1, Ltb, Ppp1r3b, Gpi1, Ppme1, Atg16l2, Cpne1, Itga7, Dlg4, P4ha1, Afg3l2, Ak4, S1pr4,
Pkm, St6gal1, Ip6k1, Bsg, C1qtnf12, Dip2b, Mboat2, Pstpip1, Ablim2, Arfgap3, Arrb1, H2-Ab1, Rasgrp4, Kdm5b, Ace, Plekhb2, Unc13a, Sdf4, Igfbp4, Tdrp, Zfp395, Gm9843, Pdk1, Prkar1b, Matk,
Slc37a4, Ncf1, Muc2, Itgb7, Parp6, Apln, Pkp2, Kdm4b, Txk, Gmfg, Nsg2, Nos2, Helb, Cd7, Sertad3, Bnip3, C3, Ccni, Rps13-ps1, Nags, Pfkp, Impa2, P4hb, C9orf72, Aldoa,
Gdpd3, Clybl, N4bp2l1, Golga2, Selenbp1, Pgk1, Tsc22d3, Klhl24, St3gal1, Hpse, Fam114a2, Arhgef3, Gbe1, Exoc6, Atg13, Myh7b, Anxa2, Dpysl2, Espn, Erdr1x, Ctdsp2, Pafah1b3, Ero1a, Calcoco1, Gm2011

Set: Drp1 Effective Immune-Surveillance Cmyc-Dependent GSE112143 1
Study: GSE112143
